BRD-K69932463_AZD-8055_BT20_3_h_1.11_um
Homo sapiens, Harmonizome dataset LINCS L1000 CMAP Signatures of Differentially Expressed Genes for Small Molecules

Set type: small molecule perturbation
Association: gene-small molecule associations by differential expression of gene following small molecule perturbation
Measurement: gene expression by L1000 assay

Increased expression (44):
1060P11.3, AKAP12, ARID5B, ATF3, BCL6, BIK, BPHL, CDKN1B, CHIC2, CPD, DEPP1, EGR1, EPCAM, ERBB3, FOSB, FOXN3, GABARAPL1, GDF15, GNS, GRB7, GSN, HBP1, IGF2BP3, JMJD1C, KDM3A,
LAMP1, MAFF, MCOLN1, PEG10, PLCL1, RARRES1, RBPMS, RHOB, SCGB1D2, SCGB2A2, SCNN1A, SFRP1, SOX4, SPINT2, TFPI2, TNS3, UCHL1, VTCN1, ZSCAN18

Decreased expression (48):
SFN CEACAM5 RNASE1 SLC39A8 FCGBP SLC26A2 FGFR3 KRT6B ID1 GLIPR1 CREB1 C6orf62 CD320 DDIT4 IGHM EIF5 SPRR1A DDX21 CDH2 HPGD SPP1 RRS1 CD24 SPINK5 EMP3
PI3 SERPINE2 AMD1 CLCA4 ECM1 CDC25A IGKV1-5 PPP1R3C MCUR1 KRT6A CEACAM6 POSTN IGKV4-1 MACIR CA2 MAT2A MALL MFAP5 SPRR1B FABP5 YWHAE PMEPA1 SEL1L3
